# GSE214725 1 V 0 IBRUTINIB HUMAN

Organism: Homo sapiens
Source: Enrichr library RummaGEO DrugPerturbations 2025
Set type: genes differentially expressed after treatment with a drug or compound
Resource: https://rummageo.com/

Up-regulated or higher (1300):
RASGRP1, SOS1, KLHDC2, MLXIP, SNN, RUSC1, CRACR2B, LZIC, C5AR2, TRAF3IP3, RPS6KA5, CDKN1B, BIN2, NUDT2, GNG7, RIGI, CHIT1, HIF1A, ZNF655, PRCP, H6PD, CYB5R3, CASP1, PARD6A, TNS3,
FCRL1, GORASP1, ZBTB22, RPL11, PARP12, FERMT3, PPP1R18, CACNA1A, ASPSCR1, PLXND1, CROCC, OPRL1, S1PR4, ZRANB3, PSMB10, AGPAT1, CITED2, PRR13, ZSCAN16, CHMP5, TRIM41, BLNK, DYRK2, ZFP14, PDE4DIP,
VPS39, RARRES2, BSDC1, MTA3, LILRB1, SLC25A20, TDRD7, SLC2A5, MAP3K3, TUBB8B, TMCC1, GLDN, CCDC32, NIPAL3, NLRC3, MAST3, TMEM219, FKBP1A, KAT2B, HMCES, NBPF1, ENGASE, PPP2R5C, SNX20, MARF1,
ZNF362, CRBN, RALGPS2, PINK1, CEACAM1, CELSR1, C9orf43, VASH1, ITPR2, JRK, HIP1R, SIGLEC10, RAD54L2, RMND5B, PBX2, ETS1, ACE, USF3, HADHA, MYL5, STAC3, CERS4, TSPAN31, CTC1, MSI2,
CCDC69, RBCK1, AMFR, YIPF2, DPH1, PRKCB, UBE2H, MBD6, SLC41A3, TES, RASSF2, ALDH5A1, SP140, PGPEP1, STAT2, ABHD15, NHLRC4, ADD1, GUCD1, KLF14, PTPRC, TOR3A, PLCH2, PTDSS1, BECN1,
SLC7A3, PROX1, SAMD9, H3-7, POLR3D, GPX7, PRR12, PNOC, DOCK2, ZNF837, RHBDF2, NCSTN, PCSK7, ATP2A3, CRYBG1, MAX, DMAC2L, SERPINI1, ATG2B, H2AC19, TMSB4X, LILRA1, CCDC102A, MRPS33, OOEP,
SLC45A1, TSC22D4, NDUFB1, LRRC25, MOAP1, RASGRP2, CALCOCO1, ARL11, C9orf78, ALDH2, ORAI3, CIITA, IL12RB1, TPRG1L, RNASET2, IL20RB, TMEM94, FZD7, ZNF101, DCLRE1C, DNAJB13, TECPR1, BIN1, COMMD7, TRANK1,
SNX17, FAM32A, MEPCE, KCNJ11, RAB4B, GFI1B, VMA22, CBX7, MUC20, CYP4V2, TNR, MEGF8, DCAF11, PPP1CA, PACS1, PLA2G5, FAM177B, AKAP13, H2BC21, SMUG1, EPG5, DLL3, ABI3, RAB11FIP4, ARHGEF2,
ITGB1, CD79B, TRIM8, SLAMF6, CACFD1, HEMGN, BRD10, SIGIRR, ACYP2, ZBTB44, GALC, DNAJC5, VMAC, WASHC4, TRIM14, PDLIM2, KLRC3, HSBP1, ALPL, NLRP1, TLE5, WNT3, UCP2, TKFC, TMEM140,
FURIN, TRERF1, REM2, NEK9, NR1D2, WDR81, TULP4, ZFTRAF1, CYLD, SIDT1, FYB1, PTPRB, GRK2, GAB3, ZNF740, TRAPPC14, SMDT1, RAB5B, WASF2, MVP, COQ8A, HPCAL1, UBFD1, SPTLC2, CNFN,
DCTN1, HGSNAT, FLOT2, SNX32, PITPNM1, H3-3B, OSTF1, GNA12, TNFRSF14, HIF1AN, AGO1, DRC3, PLAC8, ARMH1, SPSB2, KIAA0232, SLC26A4, MFNG, FFAR1, CYTH4, CFAP126, ZNF467, RBM22, EPB41L4A, EVI2B,
FUT8, EPHB6, VAV3, SPRYD4, WAS, CEACAM21, IL10RA, OSBPL11, DNAJB12, CASP8, TGFBR2, EAPP, PARP10, NBDY, C11orf71, PNPLA8, ARPC4-TTLL3, ASCL1, SLCO1B1, MYO9B, SSH2, TBC1D13, BCOR, SRL, COMMD3,
CLSTN1, ARHGEF17, LIMS2, EFCAB12, AGO4, TNRC6B, CTSO, B3GLCT, ZNF425, MAF1, CTDSP2, MIDN, UBE2Q1, RIC1, DENND5B, DEGS2, PLEKHB1, WDR48, OAS1, GGA2, GSTK1, TMEM134, ICAM3, MKRN1, ERGIC1,
ASAP2, FGF13, TOB1, NACA, DOCK8, BLCAP, SGSM3, CCDC159, CARD11, IL17RA, SAMD9L, AP1G2, FAM43A, SLC35E2B, SEMA4D, RXRB, PYCARD, HDAC5, MMP11, MYH9, GABRB2, HPS1, LAGE3, GRIPAP1, VHL,
PDCD4, GMIP, GDPD5, IL19, CLN3, TMEM273, HEPACAM2, CSTF2T, FZD1, TRAPPC6A, SUDS3, CST3, BRD3OS, GTF2H5, TPCN1, TNFSF10, ATXN7L3B, IFT27, MARCHF1, PPP1R16B, MPND, KLHL36, PKN1, FAM120AOS, WASHC2C,
RHOH, NLRC5, POTEF, VWA5A, IRF7, MCRIP1, DAPK2, GPX1, INSC, SYS1, WASF1, RPS25, ELF4, TAF7, CEP295NL, PRR33, STX3, RFTN2, DYRK1B, PCBD2, ADAR, FAM185A, NCF1, DISP2, SPINT2,
YPEL1, LGALS9, SERPINF1, JCHAIN, GALNT15, PFKFB2, UMODL1, TIPE1, RAB37, CYB561D1, RABIF, CR1, AKNA, SH3KBP1, GLTP, PPM1F, SRSF9, IDUA, ZNF595, NBPF10, NDRG3, BTBD9, TLR1, PLEKHA2, VPREB1,
MAN1B1, SMIM29, IKBKB, UBA7, ZFP90, LY86, LINGO3, ING4, RNF44, LAX1, CPEB3, DYNLRB1, TCTA, SFMBT2, SEPTIN9, ARHGAP30, RPS13, GLYAT, TK2, CPQ, ADGRE5, SRSF8, LGR5, RIPK3, NUDT16,
DST, BCL7A, ABTB1, RIMBP2, LRRN1, WDR37, OR5AS1, CHST12, HCK, EGR1, RPS11, OSBPL10, PARVG, TGOLN2, THBS3, TMOD2, HLA-DOA, TMED8, CEP250, ATP6V1G1, PARP8, SLC38A1, KCNH8, PCCA, PCMTD2,
FRAT2, NCKAP1L, SCRN1, CD68, PYM1, GSTM2, ACSS1, NUCB1, PDPR, PRKCA, ZNF446, CEND1, GIPC3, COA3, YBEY, PYGO2, FAM53B, TMEM100, DNTT, IL17RC, GAS1, YPEL3, TFDP2, ATOSA, RASSF3,
SELPLG, DHX35, PLEKHA1, CHMP2A, SETBP1, NOTCH4, INKA1, NCAPG, TPST2, RERE, LIX1L, HRK, NUB1, KCNAB2, RABEP2, HSD17B11, WDR45, CTSF, GIPC1, MAVS, VPS33A, CDC25B, ITGA4, RPL23A, GPR151,
VASN, RLN3, ZER1, USP19, PEX39, ROGDI, CD99L2, MED20, TMEM80, GMFG, ZFP36L2, USP6NL, BHLHE41, KRT5, VIPR2, C12orf57, OSBPL3, PSMB8, ZNRF2, RPL36A, RAB43, SATB2, ISG20, DEF8, TCF12,
SETD1B, PHKB, WWP2, RPS6KA4, HHEX, UCN, FMO5, PLD3, CHST2, NUTM2D, PLD4, MAFA, ANKH, WASHC3, RRAGA, OCIAD2, WBP1L, YIPF1, DNASE1, TTC36, CLEC4A, PNPLA6, RNASE6, GABARAP, RPL34,
AIM2, FAM120A, CCL23, TLL2, SFTPA2, VPS11, ETFB, NCOA3, ZNF106, FIG4, TNFRSF13C, MCUB, KLC4, SACK1H, LRRC37A3, SAP25, PTPMT1, FAM204A, PRKD2, PSPN, CREBRF, GSTZ1, TINF2, GLIPR1, FCN1,
GDAP1, LACTB2, BTG2, LRRC2, FBXO25, CHMP7, XAF1, ATG13, SEPTIN6, DOK7, IDNK, AKT2, SIRT5, ELMO1, TMT1A, TSG101, CYB5D2, FOXO4, RNF41, ACOT8, TOMM7, SEPTIN1, ADA2, MTMR1, CD37,
SMARCC2, MMP12, H3C13, PIK3IP1, R3HDM2, VRK3, FKBP15, RNASEH2A, ARHGAP45, SNX15, HS1BP3, DBNDD1, CCNDBP1, VSIR, IFI6, BTK, KIAA0930, MARCHF8, LRRC56, TEP1, OVOL3, HINT2, FNDC5, TAF1, ALAD,
HIRA, SNX2, ACD, FRAT1, CNTN6, ZNF33A, STRIP1, ALOX15, TSC2, PHYKPL, DYNC2I2, CTNNBIP1, RGS14, BLK, PTRHD1, DNAH2, FRMD8, MTM1, KLHL6, TRIM69, DUS2, CD101, SNAP29, MIA3, NLRC4,
ATG2A, IER2, CYP2B6, SLC12A6, ELAC1, SUN2, MSR1, TLE2, CD79A, IVNS1ABP, NPPC, CTSD, JAK3, CLMB, ZDHHC4, ALOXE3, CPVL, MED12, SLC39A13, ARHGDIB, ANKRD44, H2BC12L, ZMAT2, SH3BGRL3, KLF8,
CCDC125, ATP6V0D1, MYO18A, FIBP, ARL2BP, IRF8, CHURC1, ZEB2, ACSF2, LASP1, ANKRD13A, DAB2IP, MGAT5, YPEL5, TLN1, TBC1D9, ARHGAP1, LZTR1, DEF6, RBM20, TTLL11, ALOX5AP, SYF2, PECAM1, DNASE1L1,
DELE1, SLC25A23, PPP1R9B, NUAK2, ISG15, SSBP3, PER3, ZNF217, ANG, CAPN1, VCL, TMEM229B, DPEP3, DAPP1, EHD3, TXNRD2, SLC35F6, CLCF1, CD1D, TTC21A, SETDB1, POLR2I, PTGS1, S1PR1, ZNF512,
CHMP1B, PAPSS1, STOML1, DYNLL1, DPEP2, MSN, GNAI2, FLII, DENND4B, COPS6, SIRT2, DYRK4, CORO1B, ERCC1, EIF3F, PLEKHM3, ORMDL3, ATP13A2, RNF213, VTI1B, TMPRSS15, TRIM25, ATOSB, BTBD8, SPTBN1,
SPMIP1, DGLUCY, GSN, PKDREJ, SCAND1, SLA2, LIMD2, UBL7, UBXN6, PIGY, PYURF, ATF6B, PLCB2, FOXN3, LHPP, PLEKHM1, ELL3, TSPAN14, FOXO1, MMAB, NKAPD1, MINDY1, EPB41, UNC93B1, GATAD2B,
VPS35L, FGD2, DCAF8, DBNL, TRIM22, LAMTOR5, VPREB3, TAF8, SLU7, PHOSPHO1, CDH23, C2orf68, PPP3CA, RIPOR2, SVOP, MYEOV, FAM117A, TTC9, LY6E, TRAPPC9, ADCY7, POLE4, MFSD1, PLEKHG1, ZNF428,
TALDO1, ZNF407, VPS41, USF1, THEMIS2, NEUROD2, TAS1R3, VPS13C, SLC2A11, CORO1A, AP1B1, ATM, BSN, BCR, ANKRD63, HEXIM1, SAP30L, PMEPA1, AP2M1, ZBTB4, SLC29A3, UFC1, TRIM44, PLEC, NADK,
ATP13A1, KIAA1191, SUSD6, HNRNPH2, SAMHD1, ARHGEF18, LAPTM5, R3HDM4, ADPGK, ZNF592, CHGB, PDE4B, CD24, MGMT, BRK1, KMO, EMB, DUSP28, SLC35E3, HSPG2, MXD4, RHOQ, TMEM156, PCYOX1L, H1-10,
SEC14L3, CADPS, MYOM1, FBXO32, RPS6KL1, SP8, CYTH3, PSD4, AP5S1, RPL30, TP53, ADAMTS8, CCDC97, CYBB, TBC1D10C, CIPC, BANK1, KDM5D, CAPNS1, SLC44A2, TRAF5, TMEM86B, NAV2, POU2F2, CD53,
SMARCA2, LAMTOR1, PIGT, DEMA1, TRIM38, RPS15A, STK16, HLX, ALDH16A1, MOGAT3, NOTCH2NLB, LRRC27, HDAC10, SLC48A1, LSP1, CTSS, GALNT10, PTPN18, USP20, DENND2D, BBS2, XKR9, RNF103-CHMP3, MEGF9, CLMN,
EVI5L, GRAMD4, ABCA7, MPC1, DGKA, MILR1, MAN2B2, ABCC5, PSMB9, ITM2C, FCRL3, KLF2, POLR3GL, PACS2, PADI4, ZNF75D, RNF166, S1PR2, IFITM2, CES3, ATP6V1E2, B2M, GLRA3, TLR8, CELA1,
DAAM1, RORA, SPRING1, IFIT3, FCHSD1, PIP5K1C, WBP1, STYXL1, TMPRSS2, AIF1, SPOCK2, PRR16, ARRB1, BCAS3, THTPA, PTPRJ, ZBTB48, TMEM163, NCOR1, RBBP4, DNAH8, MED11, COQ10A, PCMTD1, NQO1,
SHISA5, IFT57, MAP4K1, CYB561A3, LTB, RAC2, TOR2A, PNPO, DOP1B, FUT7, ERMAP, CPED1, MAP3K5, ACSF3, SPACA9, CEP112, TRIM56, H2BC12, UBTF, TRPM2, RGS19, SLC6A4, SYNRG, MRPL40, GTF2I,
DNAJC14, WDR11, GPR162, ZNF860, RHOBTB2, BCL11B, PRKAR2A, SZT2, HCLS1, ADGRE2, PEX11B, BTN3A3, TMEM131, PBXIP1, JAML, PSKH1, ARHGAP27, POLD4, H2BC5, TMEM127, PEAR1, SSPN, TNNI2, GMPR2, KLHDC9,
INPP5K, ESPNL, APOBR, RNF31, TBCB, TMEM63C, SCAF11, CAPZB, KIAA0319L, ZNF711, CYP2E1, RUNDC3A, RELT, GADD45A, IVD, TJP2, IFT172, GBA2, NUDT3, ATP6V0E2, ATP5F1E, CRTC1, H2AC6, CCR2, PPARD,
WDR77, UBE4B, MYO1F, NOTCH2, CCDC88B, MTURN, ADCY2, WDTC1, HOXC4, AHNAK2, TEF, QRSL1, MYL12A, DENND3, ARHGEF6, CD22, GPR183, AP3B1, PLPP4, TSPAN3, DAZAP2, C6orf89, CAMK1D, RGL4, SVBP,
ADORA2A, LFNG, ATXN1L, RASSF6, UROD, SMIM35, SLC43A2, INPP5D, IFIT2, PIK3R5, ZZEF1, MSRB2, LRP10, AGMAT, JUP, ZNFX1, DOCK11, VAV1, GPR18, H4C15, TJP3, HLA-C, TADA3, CCND1, YIPF3,
IFITM3, PATZ1, JAM3, CSGALNACT1, EPSTI1, OTOF, PTPRCAP, OS9, CASP10, UBE2Z, KCNN3, ZBTB12, RGPD1, GLRX, ATP6V1G2, XPC, MPIG6B, ENY2, MPZ, NCF4, CD248, ZNF33B, CTSA, AFF3, HEXD,
ZNF646, PDE1B, ORAI2, VPS28, FAIM2, ID2, DHX8, LYRM9, ATPAF2, WIPF1, PCTP, ARHGAP4, SASH3, AAMDC, SUPT6H, B3GALT4, FCGBP, CCS, FAM78A, H1-2, CPNE5, BLOC1S4, RAD52, SGPL1, FBXL20,
PMP22, RYK, SERPINA9, MARCHF2, KAT2A, CDKN2D, SPOP, DEPDC5, FIZ1, NDST1, RGS6, EME2, KAT6A, PWWP3A, GTF2IRD2B, MAP3K7CL, FBXO44, LDB2, SBF1, FBXO10, PDK2, RASAL3, CLPTM1, MTCL1, SYK,
GPCPD1, MMP24OS, TLE6, SEPSECS, BABAM2, SWAP70, ABCB4, PLEKHG7, C16orf54, MCM3AP, GNB3, TAGAP, FMNL1, ST6GAL1, ARHGEF1, GIT2, POU3F3, ALOX5, TPT1, PGAP1, TIPE2, IFI16, CCDC24, DMAP1, RPL22,
MTSS1, RETREG3, GRAP2, FGD3, HSH2D, IFI35, RCSD1, MAPRE2, STK17A, ARPC3, CCDC116, HINFP, CD52, CD74, ZFP3, CARD16, STARD5, OCEL1, SSBP2, SNAP23, SLC8B1, SDHC, SLC25A34, PRKCE, IFITM1,
POU2AF1, LYL1, APBB1IP, CYTIP, TMEM175, LIMK1, ALOX12B, CPTP, SPTAN1, ADPRHL1, ZNF862, NIPSNAP3A, LRRC51, KCNJ3, NABP2, STMN3, PEX10, ZSWIM8, CHD6, NBPF14, TOM1L2, RBM8A, DISP1, FCGR2B, FBXO2,
NCOA4, MAGED1, ARRB2, CRLF3, ARID5B, LLGL1, NELFCD, SMARCE1, CYRIA, NAGPA, PARP1, FAXC, PRICKLE1, PPIP5K1, OAS2, ASH1L, PSTPIP1, DIP2B, TPM3, NT5C2, NUTM2E, GPSM3, GNAQ, CD180, CRB2,
SPPL2B, LRCH4, GSDMD, ERGIC3, PRKACB, LTBP1, UQCRB, RPRD2, VAMP2, EEIG1, ZDHHC14, SPI1, ARHGAP15, CENPB, PLA2G2D, C10orf71, PAH, ZNF676, SMPD1, ARAP1, BRD3, MAT1A, TMEM71, PPP1R11, CDKN2C

Down-regulated or lower (1312):
BAIAP2, SLC25A44, TM2D3, HIVEP3, NANS, PSMA6, EIF5B, BCL2A1, SERPINE2, WNT16, TRPV3, COX4I2, LZTS3, UCHL5, TFRC, TAC4, ATXN10, CCDC14, EXOSC8, DHRS3, RELB, NPM1, SRFBP1, CEBPA, CD83,
SQLE, EEF1A2, CAMKV, HELLS, JUN, TRNP1, OVOL1, PDCD1, AQP3, COL1A1, TGFBR3, RBM38, MYOCD, LONP1, E2F7, DLX2, PLP2, SMURF1, TIMP2, CD274, VAV2, PRDM1, IL6R, KIN, TAF1D,
PDZD4, WRN, CDKN3, DUSP3, SH2D5, COL6A1, PXYLP1, SPAG9, SQSTM1, GCNT2, ADCY8, DPCD, LOC112694756, MCOLN2, BCAR3, PKN1, ZNF275, RASA3, MNMIP1, NUP62, STEAP3, TSR1, PTPN22, MIX23, RIN3,
CXCR5, BAG2, WDR33, LDLRAD3, B4GALT4, INPP5F, IRF2BP2, NEDD4L, NOD2, TSLIG2, DLGAP5, SYAP1, STK39, ZNF317, SFXN1, TIMM21, SLC35G2, COL5A1, HDAC3, RAD54L, SLC4A5, CDK8, ZCCHC12, ENO2, NAB1,
PLOD1, DTX4, CTTNBP2NL, SOCS4, B4GALT5, RNF152, SYDE2, CCT4, RREB1, ATXN1, PIK3C2B, STX11, TOX4, FCRL5, WWC1, GRIN2B, MOV10, ARHGAP21, GNG8, RFC3, FGFR1, DNMBP, CDC23, IPO5, SLC1A1,
NOTCH1, SCARB1, ARFGAP3, HADHB, LAMC1, NFE2L2, ALDOC, DIXDC1, ULBP2, MMP1, TANK, PAPPA, PDXK, HMGCS1, ZNF749, GSTA4, DENND4A, SLC37A1, SLC12A7, EZR, GALNT3, ESYT2, SLC50A1, COLEC11, PLEKHA7,
SLC25A42, IRF4, LY9, HSPA9, METTL17, LRCH1, POLR3G, DPEP2, LAMP3, SNX30, SCMH1, PDZD2, NECTIN2, MAPK6, ARAP2, CDC6, ANKRD33B, COCH, PHEX, SPATS2L, PDCD2L, EIF2S1, RGS10, ASIC1, PPME1,
TDP1, LMCD1, SPECC1, DEPDC7, GNA15, FLRT3, RASGRP3, PDIA5, XPOT, ATP1B1, POLD3, PDE4A, OXSR1, NPW, NCAPG, NECTIN1, IL18R1, TC2N, PANK1, MVD, LILRB4, PREX2, MRPL39, PLAGL1, KBTBD11,
CRTAM, RNF122, PRAG1, NAT16, PRKCD, ZFP64, RBM28, LZTS1, SLBP, USP36, EXO1, HSPD1, IGSF3, ABHD4, CARM1, HS3ST3B1, GRAP, HEBP1, CNOT12, FARP1, JPH1, FSCN1, ATP23, SH2D2A, MSX1,
RDH10, ANXA7, UBALD2, KIAA1958, LPIN1, NEIL3, NEIL2, ZHX3, TMEM38A, SULF2, MOXD1, FOXC1, TRABD2A, SLC25A21, SOHLH1, QRICH2, CCNA2, TCTN3, HAGHL, UQCRFS1, SARS1, CCDC71L, SOCS2, HMGCR, RHOG,
FAM162A, PBK, UBASH3A, B4GALNT1, RUNX3, S100A14, TOX2, FGF9, LCN10, NCCRP1, SLC19A2, CYP51A1, RAD54B, ZMIZ2, KLHL23, CCNE1, ASCC1, MRC2, NTN4, SLC43A1, NPM3, NOCT, GRINA, KIF13B, SNAPC4,
IFI30, PNPT1, CA8, CASKIN1, PROM1, LINGO1, ADARB1, GATA2, FOSL2, SPRED1, PALB2, INTS13, NEDD9, IL18RAP, CDPF1, CAMSAP2, PWP2, DRAM1, RBM47, NIBAN3, NAB2, FBXO5, CCNA1, SPATA18, TEC,
C2orf72, FTSJ1, CXCL8, CREB3L1, GTF3C4, HMMR, LGALS1, SHROOM1, CTTN, RTN4, SH3BP4, DIPK1A, RIOK1, ODAD3, PALM, SERPINB6, RRAS2, SKAP1, SAAL1, MIPEP, BTN3A1, NFKBID, ATF5, CD8A, KCNA3,
CCL17, SHISA3, NIPAL4, ERN1, CYB5R2, MVK, TBC1D8, EIF4E3, DNAJC1, ACAD11, MT1E, IFNLR1, SRPK1, SLC27A2, GRAMD2B, PHLDA1, SHROOM2, TRIM7, PLK2, FGFR4, TMEM67, BATF3, QPCTL, ZNF331, ZEB1,
IGF2BP1, AARS1, SLC19A1, SNAPC1, KCNK15, UTP11, SEC23B, COLGALT2, PCK2, PPIL4, RHOF, IRF5, SEC61B, GARNL3, PIGR, LEF1, GLT1D1, CECR2, MLH1, EBI3, NCS1, BUB1B, VOPP1, C1orf174, SRXN1,
MARS1, JPH4, RASSF1, P2RX1, IL2RG, RPS6KA3, NXPH4, MTHFD1, PELO, SLC7A8, RAI1, ARHGAP18, PLIN2, IL7R, LITAF, TFG, BCAT1, EED, PPAN-P2RY11, THUMPD3, MAK16, SUV39H2, ZNF343, WHRN, SLC16A14,
TNFAIP3, MAP3K21, GPD1, CCL4, AK4, HSD17B4, BFSP1, UBAC2, PIK3CG, RAB27A, TTC39A, NT5DC1, SLC35E4, RBBP8, GRHPR, SRSF12, UGT8, DACT3, MEF2B, SPIRE1, USP2, ARID3B, GMPS, NFKBIE, ITM2A,
ENPP1, CTSC, SDC3, SLC17A9, WNT4, UNC13D, HSP90B1, DAD1, PRMT2IP, SCD, PLPP1, POLE2, LDHA, DPYSL4, PELI1, REEP1, ATF3, SH2B3, SPATC1L, BAG3, MTHFD1L, THG1L, NLRP3, RADX, YES1,
AHSP, ZNF614, CCDC3, INF2, NUP54, EPHB2, CDC42EP4, EME1, LYAR, RBM17, DMRTA1, ALPK2, MIURF, PLXNA1, MACROD1, WNT10A, RGS2, ARHGDIG, GAS2L3, PPP2R2A, IER3, SLC12A8, NIBAN1, LHX2, GRSF1,
PHLDA3, GNG4, RABGAP1L, NUP155, RCN1, CUL1, SPHK1, NGLY1, KREMEN2, TTLL12, RAMP1, TLCD1, KCMF1, SNX11, NACC2, SYTL3, CCDC86, NKD2, ACKR3, TP63, AK2, GRPEL1, FIRRM, DUSP22, PALM2AKAP2,
SHCBP1, SIPA1L1, RXRA, AMOTL1, HSD11B2, IFNGR1, EMC7, C14orf132, CIBAR1, CCL22, DLGAP3, SKA1, CCDC110, CEBPG, HMX2, RSL1D1, TET3, JMJD6, SH3BP5, PARVB, GATM, CSPP1, TFB1M, SPICE1, LRFN1,
RLF, TYRO3, PHKA1, IGFBP4, HPRT1, MCU, MYCBP2, OVOL2, FBXO42, RBM33, SERPINB9, TIMM23, ACTR3B, FIP1L1, DTL, MED26, IL12B, CASP7, ANKMY2, TLE4, CD59, TRIB3, RPN1, ACOD1, NCOR2,
ZNF184, FBLN1, GTPBP4, ZNF536, MCMBP, UAP1, NCAPD2, KCTD15, MAP3K8, CCDC34, ENPP2, CA2, LOC102724560, ZC3H12A, GRN, PAICS, NSUN4, ETV4, RHBDL3, CREM, AUNIP, KREMEN1, BCL3, MYO7A, TCF7L1,
RARG, KAZN, SEC24D, PPY, BNIP3, TIRAP, TBC1D30, GFI1, APLN, WBP11, ZNF827, MAP4K5, CD44, PRPF38B, PAQR8, FDFT1, CEP72, GNG2, GOT2, INTS8, CD70, GMNN, SIAH2, ELF2, MRM3,
RAB3GAP2, FCRLA, STAM, NR1D1, MB21D2, NLGN4X, DCUN1D5, TMEM135, ABCF1, CD40, IQSEC2, PSMG1, ACSL1, IARS1, STARD4, NT5C1A, RNPEP, MUSK, SRGN, FEM1C, TMEM237, SORL1, GSPT1, TNFAIP2, TNFRSF10D,
TNFRSF18, SEPTIN5, FKBP4, HIPK2, FASN, CREB3L2, DHX33, MAP4, ARHGEF4, NAA20, BUD23, ZNF57, ADPRH, TACR1, ABCC4, IKZF1, ZNF530, HROB, RASGEF1A, FADS2, GRAPL, SMIM10, BBC3, PEX11A, SLC16A9,
LTA, RAB3IL1, CRYZ, CDC42EP5, MYO1E, WDR91, SPTBN2, VDAC2, RCOR1, HERPUD1, CEP55, PPM1J, ITPKA, SNRPA1, MDFIC, ABHD6, SLC37A2, DYRK3, ZMIZ1, ULBP1, CABLES1, ITGAD, B3GNT4, ESF1, PMAIP1,
RNF157, CASP3, RHPN2, CPXM1, INSIG1, KCNN1, TMEM214, CBL, E2F8, RNASE7, KSR1, TRAF1, APLP2, PTER, HAVCR2, HDAC9, NDUFV2, KIR2DS2, CHEK1, NEK6, PPP2R2D, PTGIR, GNPDA1, CHAC1, BMF,
DGKH, POLR1D, BTN3A2, BMP8B, LGSN, EPB41L4B, ENTREP2, KIF26B, CD86, FKBP11, APBB2, CCL4L2, TNFRSF4, CDK1, MINDY4, ARHGAP26, CCT8, CHAF1B, P3H2, ZNF704, B4GALT2, PLCL2, SHB, SGMS1, EPB41L5,
DDIT3, CHST11, EEF2K, PRDX1, CD58, SIMC1, PUS7, ICAM1, EHD4, ZNF570, MYO18B, ANP32B, RILPL2, DUSP9, ACACA, CXCL9, WNT10B, PRTG, PSAT1, LRR1, CCDC47, LHFPL2, CYB561, EXT1, ERG28,
SLC25A4, SNCB, TEAD4, MRPS2, BCL2L1, SETD3, HNRNPLL, PIP5K1B, TRAF4, SPRED2, SLC7A5, AK6, OSBPL6, SLC7A1, CCL5, ZNF544, LMO7, UCK2, SART3, BSPRY, LRPPRC, PLXNA2, BUB1, LDLR, AHCYL1,
RFTN1, ZBTB32, SHISAL1, ACTN1, RPL22L1, ECPAS, SYNGR3, ASS1, NUDT4B, PTPN7, MAP1B, NOLC1, BMP6, MFAP1, EI24, NCOA3, MFN1, DBN1, ANXA1, ESCO2, PTPRS, ASNS, KISS1R, SLC25A13, SESTD1,
PKM, SEMA4A, CDV3, ATIC, IFIH1, MRM2, GBX2, GBE1, ZNF263, CTNNAL1, TBCD, CCL3, NRG4, CDC42EP3, UNC119, NPTX1, FCER2, RSPH1, CACNB1, CFAP36, MYO1D, CKS2, MPHOSPH6, CD82, ZIK1,
CRKL, KLHL29, PFKP, WDR5, ATP6V1C2, CCR7, SYTL2, CXCL10, TIMM9, ISYNA1, ECE1, PHOX2B, UBE3D, MORF4L2, PCID2, GADD45B, MAPT, CLASP1, ANKRD27, NR2F1, FYTTD1, DOC2A, PGRMC1, FARP2, CTPS2,
CSNK2A2, SYNGR2, DDN, TP73, CCL3L1, CDYL, P4HB, GMPPA, RCN3, KDM2A, LORICRIN, ZNF584, INPP4A, LONRF2, ERVV-1, SEC24A, COL6A2, RRP1B, DOCK9, DNAJC25, LGALS3, ILRUN, TNFRSF11A, CAV1, GOLM1,
ABI2, SEZ6L2, KCNQ2, IL21R, XBP1, RIPK2, GRIN2D, TUBD1, TET2, PDIA6, PSMD14, ZNF90, MATCAP2, TRIP10, SLC12A4, SRP68, RDH11, PIGU, MSRB1, PNN, GGH, EML2, UBA2, PSMD11, NFE2L1,
FABP5, DGKG, OTOGL, SNIP1, WSB1, SLC5A5, SLC35F2, ETV5, BRIX1, TIFA, FZR1, IGF2, ENO1, SLC43A3, AURKA, SLC3A2, MRPL3, UCHL1, SLC39A8, P4HA2, MYORG, PLEK, IQSEC1, SBDS, DDX56,
DYNC2LI1, RRM1, PCDHB11, MED12L, PERP, BATF, TBL2, SLC1A4, WDR43, SH3PXD2A, WSCD2, ATP8B1, FAM81A, PJA1, PRR3, PKHD1L1, CA9, PEX3, GAPDH, ARHGAP23, NPR2, TUBB6, DNA2, IQCK, NAT10,
BAIAP2L1, DMD, REXO5, ADM2, MYRF, IGF2R, UTP25, DSCC1, EXOSC3, INHBE, HLA-B, PATL1, PDPK1, DEPDC1, PYY, MND1, NSMCE3, ARHGAP25, LILRA5, STAU1, VASH2, MATK, MASTL, CSF1, TSPAN11,
RNF168, NUDT4, KHDRBS3, PPIF, FXR1, KCNJ15, PHACTR1, ADAMTS6, SCML2, EPDR1, KCNH4, PDE9A, SGSH, SGK1, SEC63, NFATC2, ABTB2, ZNF875, MRPS27, FDPS, GK, GARS1, SNX5, DDIT4, UBAP2,
DHCR7, L1CAM, YARS1, DUSP15, NAMPT, DNAH17, MAPK13, SPATA13, SP100, MTAP, NFKB2, NFIL3, PPA1, BLVRB, ATP6V0A2, MTSS2, NHERF2, HSP90AB1, PROSER2, EDEM1, LMBR1, TUBB2B, MALSU1, HPCAL4, DHX32,
EHBP1L1, SRSF4, SDC1, MYL12BP2, PGK1, CBX1, PADI1, TXN2, PTCD3, L2HGDH, VDAC1, LMNA, ENTPD1, TNFRSF9, IFT46, UAP1L1, STAT4, SLC6A8, SLC39A14, LGMN, SHMT2, POLR2D, DHRS7B, HASPIN, CCNB1IP1,
KPNA2, IL4I1, WDHD1, DPAGT1, CENPU, SLC30A3, PISD, HTRA2, ANLN, TMCC3, ZNF296, SLAMF7, CDC25A, ARL4C, IL4R, PCSK6, CDK5R1, GPR161, KRT18, RASA4B, TBCA, ITPRIPL1, SGTB, WARS1, HIVEP2,
XPO5, CD80, NRROS, TAMALIN, NTAQ1, MCCC2, DCP1A, MFSD2A, H3C13, PDGFA, ELOVL7, AHNAK, WNT5B, ADM, RBBP7, C17orf58, RGS16, P4HA1, MYO5B, KIF1A, EIF4H, ARMCX3, TSPO, IL27RA, LYG1,
U2SURP, TPI1, MCM10, LRP12, TCP1, ARHGEF16, FDXR, NFKBIA, ADIPOR2, PDZRN3, PGM1, DUSP16, PTPN3, GLDC, ALDH1B1, ATP1A4, CFH, WDR75, PTPRF, KCNN4, ICAM5, PLAAT3, IQUB, PITPNC1, ABRACL,
PRKD1, TNFRSF1B, KIF21A, CAMKK1, ATP1B3, ALKBH1, TMEM97, MRPS18B, SOAT2, ZDHHC18, DDX24, CHPF, SRRM1, MYD88, IER5, SEL1L3, KANK2, AFG2B, CYSTM1, NOL3, PCP4L1, NUCB2, FAM171A2, GYPC, CCNB1,
HACD1, ABCA6, PUM3, PCBP3, TNFRSF17, SLC25A30, IPCEF1, JAM2, METTL16, TP53I11, ALG5, VLDLR, DDX10, ZNF567, HSPA4L, TLCD3A, TARS1, SACK1G, TIAL1, VIM, CENPA, ETV6, VEGFD, GLRX3, HOMER2,
YWHAH, RRAGD, S100A9, FN1, INPP5A, PEG10, ENAH, MYO6, CEP57L1, SH3D19, POLR1E, SLC29A4, SLC38A5, GRPEL2, CHST15, SMC6, MGLL, PAK1IP1, ATAD5, CHST10, ST3GAL1, IFFO2, IL32, HMGXB3, METTL2A,
RALA, GAREM2, ACSL3, TBX21, CACNA1D, HSD17B12, ELAVL1, ACLY, RNF183, RHOV, TXNDC5, NFKB1, ITGB2, MCAM, NHSL3, CDK2, GDA, PPT2, NRN1, SIRPA, BMP5, TFPI, DCAF12, CCM2L, HSPA14,
RAB29, CD276, DBF4, BTG3, NFE2L3, DSPP, SLC45A3, BID, DUSP4, TXLNG, SH2D3A, OTOP3, CD151, B4GALT1, HOXB9, LRP8, CHL1, SLC39A4, KRR1, SLX9, PGM2, BAK1, SRI, ENOSF1, AIF1L,
BLMH, EIF2S2, USP7, TMEM231, MMS19, DNASE1L3, LGALSL, RASA4, PGAM4, TRAP1, TUBB2A, STT3A, DMAP1, TSPYL2, CLPB, GADD45G, ACOT9, FARSB, POTEH, INAVA, TRIM29, RUBCNL, SLC25A17, CKB, PUS3,
FAM131C, TNPO3, SCNN1B, SFXN3, CBARP, PPRC1, CSTA, EHD1, CDK7, NTNG2, IL15RA, TMPRSS3, CARS1, SYNE3, SGPP2, HSPB1, NUP37, HSD17B7, DNAJC2, SRP54, LPCAT1, IRAK3, DUSP8, P2RX5, ADTRP,
PHLDB3, TRIT1, ELOVL6, GPR137B, DONSON, KANSL2, HNF1B, CTXN3, EPRS1, LIMA1, CDCA2, SLCO4C1

Study: GSE214725
